Set: CPD001 MCF7 6H-xylometazoline hydrochloride-10.0
Species: Homo sapiens
Database: Enrichr library LINCS L1000 Chem Pert
Set type: genes differentially expressed after treatment with a drug or compound
Resource: https://clue.io/

Up-regulated or higher (16):
- ARAP2 (ArfGAP with RhoGAP domain, ankyrin repeat and PH domain 2)
- ARHGAP25 (Rho GTPase activating protein 25)
- ARID1A (AT-rich interaction domain 1A)
- ASS1 (argininosuccinate synthase 1)
- ATAD2 (ATPase family AAA domain containing 2)
- BBX (BBX high mobility group box domain containing)
- CALY (calcyon neuron specific vesicular protein)
- DSP (desmoplakin)
- ELK4 (ETS transcription factor ELK4)
- GAR1 (GAR1 ribonucleoprotein)
- HDC (histidine decarboxylase)
- IGFBP1 (insulin like growth factor binding protein 1)
- KRT12 (keratin 12)
- NRIP1 (nuclear receptor interacting protein 1)
- PIN1 (peptidylprolyl cis/trans isomerase, NIMA-interacting 1)
- TACC2 (transforming acidic coiled-coil containing protein 2)

Down-regulated or lower (24):
ATG4A, ATN1, ATP5F1D, CRYGB, CRYGC, CYBB, DCAF11, GOLT1B, HAVCR1, HUS1, LPAR2, MAP4K5, NPBWR2, NQO2, NRTN, P2RY2, PIK3R3, PLSCR2, PNOC, SERPINB3, SLC26A1, SOD2, TFAP2A, WSB2
